Organism: Homo sapiens
Source: Enrichr library LINCS L1000 Chem Pert
Set type: genes differentially expressed after treatment with a drug or compound
Resource: https://clue.io/

Up-regulated or higher (77):
MBTPS1, CTSL, BZW2, AKR1C2, CTSA, PDCD4, CA12, CYP51A1, MUC5B, TPP1, TSC22D1, AQP3, TSPAN13, RHOB, AGR2, SPINT1, TSPAN1, MSMO1, HLA-DQA1, TFF3, LYZ, HBB, HNRNPH2, S100A14, WDTC1,
MUC1, DPP4, PGD, QPRT, GRN, XBP1, ALCAM, RRAGD, GPX3, LCN2, HMGCS1, SQSTM1, ISCU, ACLY, CST1, RAB11FIP1, SCNN1A, MAPT, F13A1, LAMP2, AMACR, RETREG1, SCD, BHLHE41, TIMP3,
SC5D, SLC1A1, CAPN1, WIPI1, LTBP3, NUPR1, CXCL5, TTC39A, ARMCX3, SCGB2A2, FASN, UCP2, MTSS1, LAMP5, PLD3, CASP7, LRIG1, HMGCR, AKR1C1, TM7SF2, PBXIP1, SYT1, ARMCX1, NEAT1, INSIG1,
TACSTD2, TOX3

Down-regulated or lower (81):
CAVIN1, FGFR2, YBX3, KIF15, ID1, CCND2, TOP2A, LUM, AK4, SPRY2, NMU, PCLAF, DDB2, BIRC5, DEK, LMO4, HPRT1, ME2, IER5, ZWINT, FSTL1, PPIC, NID1, IGFBP7, GPR37,
CDC42, TM4SF1, DCN, EZH2, TYMS, PDGFRA, COL5A2, GATA6, TPM1, FABP7, CDC20, POSTN, MGP, PCNA, CDC45, CHIC2, PTX3, SLBP, EFEMP1, GABRP, HMGB2, ALDH1A2, GINS1, SERPINA3, CHST2,
CCNA2, MYOF, USP1, AXL, SLC43A3, TFRC, TUBA4A, TMEM158, POLE2, TFAP2A, PDLIM1, MICAL2, WWTR1, EIF5, GPM6B, PRG2, FOSL1, CPOX, PHLDA2, MCUB, SFRP1, TUBB6, LAMB1, MTF2, PLBD1,
MT1M, AHNAK2, ARL4C, CDK1, SLC16A1, KIF18B

Set: LJP009 HCC515 24H-BI-2536-10
